# ATM knockdown 96h HT29

Organism: Homo sapiens
Source: Enrichr library L1000 Kinase and GPCR Perturbations
Set type: genes differentially expressed after knockdown, knockout, mutation or overexpression of the named gene
Resource: https://clue.io/

Up-regulated or higher (300):
HIP1 QPCTL ZBTB11 HSPA12A SNAPC3 ADH1A RPL35 MAGEA8 PRR34 MAP9 RPS13 VPS72 PROC CDH7 FCAR LOC730227 SMG8 RPS6KA6 SCD PTPRCAP IFT122 HCRTR1 PLS1 TWNK IPO4
TMCO6 BTBD8 KCNJ9 CFAP43 WRNIP1 MSH3 TMEM94 DIP2A PIGF ADPRH NUDT7 RPS23 NAT8B IGHG1 MT4 CHD1 IFT27 GRK2 ISG20L2 TRBC2 RDH8 ELL2 INSRR B4GALT7 POM121L2
RBMX2 MAGEC2 PDE7B RPGR ERBB4 CYP1A1 PHLDB1 TARS2 FSHB GP2 PKIG UBR7 STYXL1 NDST3 IQCB1 KCNJ4 EIF2B4 TTC1 APAF1 CLEC3B KIAA0753 RPP25 PROZ GADD45G RPL28
PHF20 ATF7 GABRQ PAPOLA FLJ11710 RSRC2 PLOD3 DCTPP1 POLR1B TSC22D3 SCAND2P PCDHA3 ADAMTS2 OMG SLC25A20 ABCB4 ZNF160 BAP1 GJB3 ZNF835 CHST5 TJP1 VAV3 NUCLEOLIN ASCL3
BTN3A1 RAB28 ENOPH1 ADAMTS5 RAB23 MASP2 SF3B3 SEMA7A ADORA2B TAPT1 SERPINC1 HDLBP SLC25A4 ATP5F1D ZZEF1 HOXB6 RIPOR2 SNX1 RBM17 CRYBG2 PNP ZBBX LHB TM9SF2 USP2
MMP16 CFAP74 CD5 HIVEP2 CRYAA RBFA PCSK7 POLI LMO4 PKD2L2 G3BP1 CCDC40 SALL2 ANKRD10 C2CD3 SIGMAR1 PTPRN2 FBXO22 SLC25A46 CASP9 TMEM258 DCAF7 PRELP METTL25B TAAR5
TOMM40 BICD1 TNXB DGKI RRP12 GPRASP3 PMFBP1 INTS3 GPR85 MNMIP1 CNTN5 OR7E47P CPT2 PRRG3 GRB10 PVT1 EDEM2 SLC25A37 KDM4D ARHGAP28 CNR1 FARSA ASCC3 TIGD6 COQ4
WDR59 MTHFD2 PDE3A MKLN1 HLA-F-AS1 HMGN2 HSPA6 KIAA0319L SIGLEC7 DKFZP547G183 PDE4C CHST2 PFKL CEBPA CRYGC RAP1GAP SERPINA3 LINC02249 CPVL PDHX RPS14 LAMB3 PPP2R1A COL19A1 MAPKAPK5-AS1
SPDEF CDC42EP2 PPARD KDM6B CD68 LSM4 FGF16 ABCB8 COPE ME2 TTTY15 TF EPB41L4A UTP25 SART3 PEX16 ARRB1 IL3 KIR2DS5 ABL1 SPG21 KCNMA1 FGF22 SOX11 CMKLR1
LOC100287483 FOLH1 NOL7 KRT3 GJA9 FAM114A2 CASP2 ENTPD6 C22orf31 WDR55 HLCS HOOK1 STXBP6 PSORS1C1 GPATCH8 SCUBE3 FLJ20712 DDX25 DNAJA4 SSR1 ANGEL1 PROP1 TPD52L2 CD22 HRC
PNO1 TRIM46 KIR3DX1 HLA-DOA LHFPL2 ANKZF1 FAM53C CCDC82 HUNK SLC66A2 MEFV TRIM15 HNF1A SLC9A3 SND1 DHDDS SSH3 MAFK MAP2K5 GABRR2 DOCK6 SHC1 ZNF638 COA7 PCID2
INE1 AIRE FOXI1 TEX11 MGST2 DHCR7 KLHL18 HMGXB3 RBM25 EFHC2 MTUS2 GPRIN2 MAP3K13 USP9Y HSD17B7 SCLY DUX4L8 PRODH WNT8B MGAT4B HPR KLK15 LIAS EGR2 CBL

Down-regulated or lower (300):
SHANK1, PECAM1, MPL, PCDHA5, DOCK10, NSG2, SOX14, NTN1, C8A, LARP7, CD36, RPL9, DNAJC13, CNTFR, MED27, ZBTB17, PDE6A, IFNA6, TRPC7, G6PD, TOX, PCBD1, KIF2A, CLCNKB, SLC22A2,
CST4, H3C3, PDCD1LG2, TPSAB1, TROAP, PCDHB8, CCT8L2, ID2B, INCENP, COMMD9, RNF14, ADRA1D, GMEB1, NSDHL, SS18, GRM1, HGFAC, SDC1, CPSF1, PSTPIP2, ATXN7L1, GABRR1, H3C12, SH3GL1, YAF2,
DTWD1, AIPL1, FBXO7, H1-1, AGBL5, BACE2, HACD3, PLEKHH3, BRIP1, KCNMB4, UBC, ESRRG, LRRN2, GAN, RPIA, AGTR2, QTGAL, DCTN1, TRMU, RNH1, HMG20B, RPS29, GRM2, CLDN5, SIRT4,
GRM8, RPS24, SEC63, HMGXB4, BRDT, IFNB1, GBE1, SLC25A17, CYP19A1, CCNB1, FGF23, CD44, SCN11A, TIMCC, TPSB2, ADRB3, GJA3, SLC6A5, KCNN4, KCNN1, TNK2, CENPN, AFF2, EPN1, ATP6V1D,
GUCY2F, PPIP5K2, TPO, GSN-AS1, DSTYK, EMX1, LOC400084, ATP2B3, MYH13, IL25, SLC12A6, GRK3, SF3A3, CBARP, TRAFD1, COA1, SGSM2, ZC2HC1A, APPBP2, POU3F4, SCCPDH, PRKAA2, TOGARAM1, RPRD1A, TKTL1,
MICU2, N4BP2L1, SLC24A1, PSMA2, PPT2, EPM2A, API5, POLR2D, DCLRE1B, CACNB4, ZNF267, CST2, ROS1, ZNF185, C2orf42, H2AC15, NMUR1, TMEM8B, ADAM12, PCDHB1, SNAPC4, GSPT1, MTNR1B, RPL30, CAMK2G,
PPP1R2, FXN, CXCR5, BTN2A3P, RNF220, RPS10, LOC100294145, SLC19A4P, TRHDE, CYP2E1, PCBP3, TLR8, IFT140, OVOL1, STRAP, ITGB8, KLHDC10, KCNAB3, APBB3, TPGS2, TMEM160, KAT5, MICU1, CEP41, LBR,
METTL5, MATN3, RAD51, TNIP1, CCDC25, STRN, SFRP4, SLC66A1, B3GALT4, MRPS2, OTOF, NUP160, ZNF839, AKAP5, THAP11, HLA-DRB4, DDAH1, PKD1, ZNF154, PHKG1, SPAG7, CTSE, EXOC7, RNF146, CLIC4,
TPT1, DIP2C, SGTA, TREH, MELTF, SH3GLB1, EEIG1, PIERCE1, SLC38A1, SUPT20H, ADGRA2, PROSER1, ANAPC15, ACTL7A, LGALS4, MICB, DLD, HSPB1, NTN3, BTBD2, NEUROG1, FTL, THAP3, HMGCS1, GTSE1,
BIRC5, UBIAD1, SS18L1, DKFZP586I1420, MAGOH2P, TP63, BUB1, SYN1, FPGS, UBE2D2, MAPK4, PRUNE1, PPIP5K1, TFDP1, H3C6, RAD54L, SLC25A30, RAB3GAP2, ARFIP2, TCL6, GNAS, MAPK13, MIP, RFNG, POLR2I,
ILRUN, XPO6, SLC2A4, SAP30BP, PLEKHG3, CNTLN, KAT7, CYP2A7P1, RUNX3, CGGBP1, TLE2, FCN2, ATP8B3, MTERF1, EMC6, ZNF79, RPL27, LIMK2, SNAP91, MGAT5, KDM1A, PISD, NEU3, PDIA2, UVRAG,
SCTR, SAXO6, HIF1A, MPIG6B, LRRC19, PICALM, GSG1, PAFAH1B1, TRPC3, PPP1R15A, NAT2, AP1S2, SMARCE1, ALDOA, CNGB1, EBLN2, KLK13, TRGV5, ELAC1, DIRAS2, CCT6B, ZNF771, CYP2U1, ZP2, CYP51A1
